Set: 4d captopril
Species: Rattus norvegicus
Database: Enrichr library TG GATES 2020
Set type: genes differentially expressed in rat or human cells and tissues after a compound
Resource: https://toxico.nibiohn.go.jp/english/

Genes (85):
Cenpf, Eif4ebp3, Fam149a, Pik3r1, Slc13a4, Zfp207, Cdc20, Nuf2, Ms4a6a, Gpatch4, Eri2, Ccnb2, Col12a1, Ube2c, Rt1-ec2, Parpbp, H2ax, Sult2a2, Ccna2, Sack1d, Slc6a6, Sass6, Impa2, Hycc2, Cdca3,
Aurkb, Kif20a, Prodh2, Nr0b2, Prc1, Cdk1, Tk1, Nusap1, Aurka, Hmmr, Mlc1, Igfbp1, Kif22, Crym, Cenpw, RT1-T24-4, Gpsm2, Kifc1, Aspm, Pdp2, Racgap1, Tlk1, Clec4a2, Me1, Slc25a15,
Fads2, RT1-Ba, Tifab, Ak4, Cldn10, Top2a, Sesn2, Pttg1, Spc25, Kif11, Jun, Srxn1, MUP8, Rnd3, TIC1, Syne2, Onecut1, Usp2, Knstrn, Ccl5, Ect2, Nox4, RT1-CE5, Tubb6, Cks2,
Lrtm2, Sybu, Clca2, Proser2, Cdkn3, Ccnb1, Cmc1, Mpeg1, Tiparp, Rpia
